Gene list: ASAP1
Species: Homo sapiens
Database: Harmonizome dataset LINCS L1000 CMAP CRISPR Knockout Consensus Signatures
Description: ArfGAP with SH3 domain, ankyrin repeat and PH domain 1. This gene encodes an ADP-ribosylation factor (ARF) GTPase-activating protein. The GTPase-activating activity is stimulated by phosphatidylinositol 4,5-biphosphate (PIP2), and is greater towards ARF1 and ARF5, and lesser for ARF6. This gene maybe involved in regulation of membrane trafficking and cytoskeleton remodeling. Alternatively spliced transcript variants encoding different isoforms have been found for this gene. [provided by RefSeq, Oct 2011] (NCBI Entrez Gene Database, 50807)
Link: https://ncbi.nlm.nih.gov/gene/50807
Set type: gene perturbation
Association: gene-gene associations by differential expression of gene A following perturbation of gene B
Measurement: gene expression by L1000 assay

Increased expression (250):
CXCL9 RPS4Y1 SSBP2 TBC1D9 G0S2 CPB1 ZBTB18 PDGFC KDM5D PHACTR2 SUB1 IMPA2 PRKAR2B DCK NMU SLC38A1 CNN3 GSTM3 S100A4 NXN RAPSN FGL2 BNIP3 PRDX2 TMEM165
PCP4 EIF1AY TMEM158 MAD2L1 SGMS1 PTGER3 RPA3 NPM3 SC5D CILP WASF1 EFEMP1 SLCO4A1 ATF1 ALDH2 FCER1A PRKCB CXCL11 SEPTIN10 ABCB6 CREB1 RXRA TGFB1 HPN ALOX5
CITED2 CAPZA2 GTF2A2 PCLAF LYZ MN1 PPP1R3C HS2ST1 IDO1 CRLF1 ARPP19 TIMP3 TMSB15A SLC37A4 CHIC2 GNAO1 AKR1C3 H2AZ2 INSIG1 ADAM9 PAFAH1B1 TMED7 IPO5 TMEM126B ARHGAP29
CXCL10 LST1 CHKB TARDBP LGALS2 LSM5 ANKRD10 RAD51AP1 COXFA4 RTN2 CCNG2 NUSAP1 AGPAT5 UBE2D1 GET1 MGAT2 RERE HHEX FBLN1 TIMM22 TPSAB1 SLC29A1 SPTSSA THAP12 DSE
FASTKD3 MRPL13 ACSL4 FSTL1 MFF NOTCH2 PLOD2 LDOC1 DAPK1 ANPEP MS4A6A GATM SLC3A1 PPP1R1A CDC7 RACGAP1 PHTF2 C4BPB ST18 WTAP ASPH INPP5A PTP4A3 SRC FBXO3
PDE10A PSMA2 SPEN LGR4 NINJ2 SMCHD1 SKP2 DBF4 DLG1 CAMK1 DEGS1 PAXIP1 ELOVL5 LAMP2 FADS1 LRRC40 TM7SF2 CCP110 EEF1E1 SKIC2 FBXL5 TSPAN12 REG1A TMEM106C TOP2A
DDAH1 NPTN MIOS CRIM1 CKAP2 NNT RCAN2 MDFIC PRUNE1 PMP22 C1D PLEKHF2 SRP9 SLBP CCDC92 CD46 NUP54 PANK3 PLAAT3 TMED5 PTGIS TMPO STRN3 IL10RA P3H2
COLEC12 MAN2A1 NUPR1 SELENOF TBL1X H1-0 PLBD1 DNMT1 PYGL DPYD HIC2 ATP13A3 ITGB3BP PRDX3 MAML1 ANP32E MELK NIPSNAP2 CTSH CERK CIT ACTC1 APOB HDAC2 RP2
HSPA13 CKM KDELR2 ALDH3A2 MARCHF1 FEN1 RBX1 NDUFA6 AIMP1 HBD EML3 EXT1 YTHDC2 SYPL1 MMP2 GBP1 CLCN4 SEC23A RAD21 CHI3L1 TMX1 GNA11 BRD1 CALD1 PLD3
SCD LOX SOCS5 POLE2 NDUFB6 INSIG2 TFAM DNAJA3 TBC1D9B CDKN3 REC8 ARG2 SIRT3 CBX6 UBE2N ZWINT GLO1 SLC4A2 AMOTL2 SPDL1 RTN3 PTK2 EDRF1 RCHY1 GNG11

Decreased expression (248):
IFI27, CRABP1, AQP3, CXCL5, FCGBP, CXCL8, EDN3, BHLHE41, NEBL, ATF3, GPM6B, FXYD3, ABCG2, MT1X, TFF1, XIC, TCIM, AKAP12, HSPA1A, SCGB2A2, ISG20, TNFAIP3, NTRK2, FABP7, COG7,
CXCL12, LINC00623, CLDN8, TENT5A, CDKN1A, BAMBI, HSPB1, SLC26A3, KRT20, CH25H, IKBKE, EPCAM, GPRC5A, NPIPB3, PADI2, CYP4B1, LAMP3, MAGEA3, CD59, ARPC1B, RNASET2, NEDD9, FAM107A, IER5, ALDH5A1,
PTHLH, FABP5, ISG15, TRAF3IP2, IGFBP2, ROBO1, MVP, ACTA2, PLAUR, SLC67A1, TP53I3, MT1G, ERAP2, GYPC, NCALD, SEMA5A, ASS1, LRRN3, SLC1A1, BMP7, SP110, LMCD1, LAMC2, SLC4A4, PLK1,
RHOC, LRP4, ADD3, MT1H, MT1F, CDH1, TCF7, ACAA1, ITM2C, HEY1, KLK10, TSC22D1, RFTN1, CEACAM7, MT1HL1, CXCL14, ID3, ETHE1, FKBP11, DDB2, ADAT1, SLC26A2, OAS1, PRKCQ, RELB,
HERC6, RNF125, CXCL6, SAT1, RBM34, MUC2, KARS1, KLF4, TARBP1, RTCA, KCNJ16, SRPX2, CHMP2A, RCAN1, CDH17, PIP, ALCAM, SPARCL1, PCSK1, ZMAT3, MAGEA12, PARN, XPO7, CXCL1, PHLDA1,
LEFTY1, RUNX3, TNFRSF10B, EIF4EBP1, QPRT, MS4A12, MAB21L2, SLC5A6, ZG16, CXCL2, APOLD1, FAR2, OXTR, PI3, SYT1, MT2A, TAC1, CA4, FXR1, LY75, MMP19, KRT5, CLCA4, S100A7, MT1E,
SERPINA3, COX4I1, PDE4B, GPA33, RRAGD, IMPDH2, NRN1, SRPX, CEMIP, NLRP2, ZFP36L2, CFDP1, PON2, IER3, SLC12A2, DNAJC7, MX1, PRSS21, C3, CNOT4, AKIRIN1, SLC39A8, NMRK1, HPGD, RAB11FIP1,
KRT14, ST8SIA1, SLC17A5, ARL14, LGALS3BP, FOSB, PUF60, SLC18A1, ZNF652, NRCAM, TRMT2B, SPRED2, PITPNC1, TARP, PSMB8, CHGB, ATOX1, TFAP2C, TFF3, MLPH, SLPI, CASP7, DNAJC12, MX2, TNIP1,
CEACAM5, PRAME, STEAP1, IRF6, IGF1R, POU4F1, DAXX, SMARCD2, PMP2, MIA, KLF6, UBFD1, MSLN, CNTN1, MARCKS, NR4A3, GRIA1, NT5E, BAX, LGALS9, CEACAM1, BCL3, TEX10, ECPAS, PITX3,
HSP90B2P, A2M, SELE, CYBA, PEBP1, S100B, BAALC, SCGB2A1, ELF5, BCL2A1, BRINP3, BIRC3, IFIH1, LCMT1, SCD5, TOX, IL20RA, ELF3, MAN1C1, NES, PABPC4, IL2RG, OLFML3
